Organism: Homo sapiens
Source: Harmonizome dataset Tahoe Therapeutics Tahoe 100M Perturbation Atlas
Set type: drug perturbation
Association: gene-drug perturbation associations by differential expression of gene following drug perturbation
Measurement: gene expression by RNA-seq

Increased expression (100):
- TXNIP (thioredoxin interacting protein)
- THBS1 (thrombospondin 1)
- BIRC3 (baculoviral IAP repeat containing 3)
- ZFAND3 (zinc finger AN1-type containing 3)
- JMJD1C (jumonji domain containing 1C)
- RBM39 (RNA binding motif protein 39)
- RASAL2 (RAS protein activator like 2)
- CCNL1 (cyclin L1)
- ARRDC3 (arrestin domain containing 3)
- TSC22D2 (TSC22 domain family member 2)
- SQSTM1 (sequestosome 1)
- MYO6 (myosin VI)
- NIPBL (NIPBL cohesin loading factor)
- EPS8 (EGFR pathway substrate 8, signaling adaptor)
- MED13 (mediator complex subunit 13)
- IGF2BP2 (insulin like growth factor 2 mRNA binding protein 2)
- SPAG9 (sperm associated antigen 9)
- IL6ST (interleukin 6 cytokine family signal transducer)
- FRMD6 (FERM domain containing 6)
- SMURF2 (SMAD specific E3 ubiquitin protein ligase 2)
- ARHGAP26 (Rho GTPase activating protein 26)
- UBR5 (ubiquitin protein ligase E3 component n-recognin 5)
- NFKB1 (nuclear factor kappa B subunit 1)
- CXCL8 (C-X-C motif chemokine ligand 8)
- LOC102724023 (glutamine amidotransferase class 1 domain containing 3B)
- ECT2 (epithelial cell transforming 2)
- SDC4 (syndecan 4)
- PPP3CA (protein phosphatase 3 catalytic subunit alpha)
- JUN (Jun proto-oncogene, AP-1 transcription factor subunit)
- ATP13A3 (ATPase 13A3)
- ZC3H11A (zinc finger CCCH-type containing 11A)
- ABL2 (ABL proto-oncogene 2, non-receptor tyrosine kinase)
- OGA (O-GlcNAcase)
- AFF4 (ALF transcription elongation factor 4)
- TRIO (trio Rho guanine nucleotide exchange factor)
- NFAT5 (nuclear factor of activated T cells 5)
- WAC (WW domain containing adaptor with coiled-coil)
- TEAD1 (TEA domain transcription factor 1)
- MACC1 (MET transcriptional regulator MACC1)
- SIK3 (SIK family kinase 3)
- HIVEP2 (HIVEP zinc finger 2)
- ELL2 (elongation factor for RNA polymerase II 2)
- NF1 (neurofibromin 1)
- PPP6R3 (protein phosphatase 6 regulatory subunit 3)
- ARIH1 (ariadne RBR E3 ubiquitin protein ligase 1)
- TOP1 (DNA topoisomerase I)
- ERRFI1 (ERBB receptor feedback inhibitor 1)
- RUNX1 (RUNX family transcription factor 1)
- SENP6 (SUMO specific peptidase 6)
- EIF4G2 (eukaryotic translation initiation factor 4 gamma 2)
- KIF18A (kinesin family member 18A)
- DLG1 (discs large MAGUK scaffold protein 1)
- ATF3 (activating transcription factor 3)
- PLK2 (polo like kinase 2)
- ARHGAP29 (Rho GTPase activating protein 29)
- EPG5 (ectopic P-granules 5 autophagy tethering factor)
- DSCAM (DS cell adhesion molecule)
- ANLN (anillin, actin binding protein)
- KPNA4 (karyopherin subunit alpha 4)
- NCEH1 (neutral cholesterol ester hydrolase 1)
- BAZ2B (bromodomain adjacent to zinc finger domain 2B)
- TGFBR2 (transforming growth factor beta receptor 2)
- DIAPH3 (diaphanous related formin 3)
- LATS2 (large tumor suppressor kinase 2)
- SMAD3 (SMAD family member 3)
- NEDD4L (NEDD4 like E3 ubiquitin protein ligase)
- CHD1 (chromodomain helicase DNA binding protein 1)
- TJP1 (tight junction protein 1)
- DDX5 (DEAD-box helicase 5)
- AREG (amphiregulin)
- GPCPD1 (glycerophosphocholine phosphodiesterase 1)
- ARRDC4 (arrestin domain containing 4)
- KDM6A (lysine demethylase 6A)
- USP9X (ubiquitin specific peptidase 9 X-linked)
- PPP1R15A (protein phosphatase 1 regulatory subunit 15A)
- UGCG (UDP-glucose ceramide glucosyltransferase)
- PICALM (phosphatidylinositol binding clathrin assembly protein)
- SMC4 (structural maintenance of chromosomes 4)
- PUM2 (pumilio RNA binding family member 2)
- FRMD5 (FERM domain containing 5)
- PTK2 (protein tyrosine kinase 2)
- TIPARP (TCDD inducible poly(ADP-ribose) polymerase)
- CRY1 (cryptochrome circadian regulator 1)
- MKLN1 (muskelin 1)
- NCKAP1 (NCK associated protein 1)
- HACD2 (3-hydroxyacyl-CoA dehydratase 2)
- CNOT4 (CCR4-NOT transcription complex subunit 4)
- RNF19A (ring finger protein 19A, RBR E3 ubiquitin protein ligase)
- MARCHF6 (membrane associated ring-CH-type finger 6)
- HSPA5 (heat shock protein family A (Hsp70) member 5)
- NFKBIA (NFKB inhibitor alpha)
- SFPQ (splicing factor proline and glutamine rich)
- PTPN14 (protein tyrosine phosphatase non-receptor type 14)
- LIMA1 (LIM domain and actin binding 1)
- PPP2R2A (protein phosphatase 2 regulatory subunit Balpha)
- ERBIN (erbb2 interacting protein)
- SHROOM3 (shroom family member 3)
- FAF1 (Fas associated factor 1)
- MATR3 (matrin 3)
- RLF (RLF zinc finger)

Decreased expression (100):
- PTMA (prothymosin alpha)
- ITGA2 (integrin subunit alpha 2)
- RPS6 (ribosomal protein S6)
- HMGA1 (high mobility group AT-hook 1)
- LMO7 (LIM domain 7)
- TMSB10 (thymosin beta 10)
- GPRC5A (G protein-coupled receptor class C group 5 member A)
- RPL23 (ribosomal protein L23)
- AGAP1 (ArfGAP with GTPase domain, ankyrin repeat and PH domain 1)
- RPS8 (ribosomal protein S8)
- CD44 (CD44 molecule (IN blood group))
- ANXA2 (annexin A2)
- LAMB3 (laminin subunit beta 3)
- RPS3 (ribosomal protein S3)
- ASPH (aspartate beta-hydroxylase)
- RPL35A (ribosomal protein L35a)
- TPM4 (tropomyosin 4)
- G0S2 (G0/G1 switch 2)
- TPT1 (tumor protein, translationally-controlled 1)
- HERC4 (HECT and RLD domain containing E3 ubiquitin protein ligase 4)
- RPS19 (ribosomal protein S19)
- RPS13 (ribosomal protein S13)
- EGFR (epidermal growth factor receptor)
- LRRFIP1 (LRR binding FLII interacting protein 1)
- IL1RAP (interleukin 1 receptor accessory protein)
- RPS27A (ribosomal protein S27a)
- FLNB (filamin B)
- RPLP1 (ribosomal protein lateral stalk subunit P1)
- FUT8 (fucosyltransferase 8)
- BACE2 (beta-secretase 2)
- MBNL2 (muscleblind like splicing regulator 2)
- S100A10 (S100 calcium binding protein A10)
- FN1 (fibronectin 1)
- S100A6 (S100 calcium binding protein A6)
- RNF213 (ring finger protein 213)
- NDRG1 (N-myc downstream regulated 1)
- RPL34 (ribosomal protein L34)
- VIM (vimentin)
- RPL37A (ribosomal protein L37a)
- RPS29 (ribosomal protein S29)
- RAD51B (RAD51 paralog B)
- NAV2 (neuron navigator 2)
- PLSCR1 (phospholipid scramblase 1)
- SLC35F3 (solute carrier family 35 member F3)
- SMYD3 (SET and MYND domain containing 3)
- MUC4 (mucin 4, cell surface associated)
- FTL (ferritin light chain)
- SVIL (supervillin)
- GBE1 (1,4-alpha-glucan branching enzyme 1)
- HSP90AA1 (heat shock protein 90 alpha family class A member 1)
- RPLP2 (ribosomal protein lateral stalk subunit P2)
- FNDC3B (fibronectin type III domain containing 3B)
- RPL36 (ribosomal protein L36)
- SEPTIN9 (septin 9)
- CAPN2 (calpain 2)
- OSMR (oncostatin M receptor)
- YBX3 (Y-box binding protein 3)
- INTS6 (integrator complex subunit 6)
- F3 (coagulation factor III, tissue factor)
- RPL28 (ribosomal protein L28)
- SERPINB1 (serpin family B member 1)
- ETV6 (ETS variant transcription factor 6)
- IMMP2L (inner mitochondrial membrane peptidase subunit 2)
- EIF1 (eukaryotic translation initiation factor 1)
- EHBP1 (EH domain binding protein 1)
- RPS12 (ribosomal protein S12)
- BMAL2 (basic helix-loop-helix ARNT like 2)
- CDCP1 (CUB domain containing protein 1)
- RPS25 (ribosomal protein S25)
- N4BP2L2 (NEDD4 binding protein 2 like 2)
- RACK1 (receptor for activated C kinase 1)
- RPL26 (ribosomal protein L26)
- S100A11 (S100 calcium binding protein A11)
- RPL37 (ribosomal protein L37)
- B2M (beta-2-microglobulin)
- CD59 (CD59 molecule (CD59 blood group))
- HMGA2 (high mobility group AT-hook 2)
- RPL19 (ribosomal protein L19)
- RPL8 (ribosomal protein L8)
- ARHGEF3 (Rho guanine nucleotide exchange factor 3)
- ASAP2 (ArfGAP with SH3 domain, ankyrin repeat and PH domain 2)
- RPS15 (ribosomal protein S15)
- DSG2 (desmoglein 2)
- NR2F2 (nuclear receptor subfamily 2 group F member 2)
- RPL35 (ribosomal protein L35)
- RPS23 (ribosomal protein S23)
- DIAPH2 (diaphanous related formin 2)
- EFNA5 (ephrin A5)
- PA2G4 (proliferation-associated 2G4)
- MT2A (metallothionein 2A)
- RPL27 (ribosomal protein L27)
- RPL31 (ribosomal protein L31)
- FOXO3 (forkhead box O3)
- INPP4B (inositol polyphosphate-4-phosphatase type II B)
- FMNL2 (formin like 2)
- IGFBP3 (insulin like growth factor binding protein 3)
- IFI27 (interferon alpha inducible protein 27)
- RPS24 (ribosomal protein S24)
- SIPA1L3 (signal induced proliferation associated 1 like 3)
- C6orf132 (chromosome 6 open reading frame 132)

Gene list: Ouabain (Octahydrate)_Panc 03.27
Ouabain (Octahydrate) perturbation in Panc 03.27 cell line (Tahoe Therapeutics)
